Screen: Increased/decreased drug resistance in HAP-1, Vismodegib (GDC-0449) 83 µM
Species: Homo sapiens
Database: BioGRID ORCS
Description: The authors screened for human ubiquitin pathway genes, including 629 E3 ubiquitin ligases and 56 deubiquitinating enzymes (DUBs), whose knockout led to increased resistance to the specified drug (positive log2fc) or increased sensitivity to the drug (negative log2fc).|Biological process: Signaling
Cells: HAP-1 (Chronic Myelogenous Leukemia Cell Line)
Setup: Drug Exposure, 8 Days, Vismodegib (GDC-0449) 83 µM
Phenotype: response to chemicals
Library: CRISPRn (Hundley, 2021) (CRISPRn, knockout, Cas9)
Format: Pool, positive and negative selection
Genes scored: 697
Analysis: Log2 Fold Change (L2FC)
Hit criterion: Score.1 (Log2FC) <= -0.3 AND Score.2 (p-Value) <= 0.01 OR Score.1 (Log2FC) >= 0.3 AND Score.2 (p-Value) <= 0.01
Study: Hundley FV (2021), PMID 33539788

Hits (2):
- SYVN1 (synoviolin 1): Log2FC -0.354
- VHL (von Hippel-Lindau tumor suppressor): Log2FC 0.523
